# HD Grade 1 Markers In Human Caudate Nucleus (HG-U133A) GSE3790

Organism: Mus musculus
Source: Enrichr library HDSigDB Mouse 2021
Set type: gene signatures collected for Huntington's disease research
Resource: https://www.hdinhd.org/

Genes (245):
Actl6b, Actn1, Actn2, Actr3b, Adamts3, Adcy2, Add2, Adora2a, Aebp1, Aff1, Ano3, Ap1s1, Aplnr, Aqp1, Arhgef9, Arpp19, Ascl1, Atp2a2, Atp2b1, Atp2b2, Atp2b4, Bcl11a, Bcl11b, Bcr, Bdh2,
Btbd8, C4b, Cacna2d3, Cacnb2, Cacng3, Calb1, Calm2, Calm3, Camk2b, Camkk2, Camkv, Camta1, Cap2, Ccdc88c, Cd44, Cdkn1c, Cdr1, Chmp3, Chst15, Cnksr2, Cnr1, Coch, Crym, Csrp2, Ctbp2,
Cyp46a1, Dach1, Dclk1, Ddn, Dgkb, Dgki, Diaph2, Diras2, Dkk3, Dmtn, Drd1, Drd2, Dtna, Eef1a2, Efemp1, Efhd1, Efs, Egr3, Egr4, Eml1, Enc1, Entpd3, Ephb6, Erbin, Erlin2,
Extl2, Eya1, Ezr, Fabp5, Fam107a, Fam149a, Fgf13, Fgf14, Fkbp1a, Fkbp1b, Foxp1, Fxyd7, Gabra5, Gabrb3, Gabrd, Gabrg2, Gfap, Gja1, Glrb, Gnal, Gnao1, Gng7, Gpr6, Gpr88, Grm5,
Gucy1a1, Gucy1b1, Hlf, Hmgb2, Hoxc10, Hpca, Hspb8, Hsph1, Htr2c, Id2, Id3, Ids, Inpp5a, Itfg1, Itgb1bp1, Itgb4, Itpka, Itpkb, Itpr1, Jph3, Kcnab1, Kcnd2, Kcnip2, Kcnk1, Kcnq2,
Lamp2, Lamp5, Ldb2, Lgals3, Lmo7, Lpl, Lrpap1, Map2, Map2k1, Map4k4, Mapk1, Mbp, Mctp1, Mdh1, Me3, Mmd, Mme, Mn1, Mppe1, Mybpc1, Myt1l, Nacc2, Nbea, Ncdn, Nefl,
Nefm, Nell2, Neto2, Nmnat2, Nr2f1, Nr2f2, Nrgn, Nsg1, Nsg2, Paip1, Pak6, Pcdh9, Pcp4, Pcsk2, Pde10a, Pde1b, Pde4dip, Pdp1, Pdyn, Pdzd2, Peg10, Phactr1, Phyhip, Pi4ka, Pkp4,
Plcb1, Plk2, Plscr4, Ppp1r1a, Ppp1r7, Ppp3ca, Ppp3r1, Prkag2, Prkar2b, Prkcb, Prmt8, Ptprk, Rap1gap, Rasgrp1, Rasgrp2, Rasl12, Rbfox1, Rgs14, Rgs2, Rgs4, Rgs9, Rhobtb3, Rit2, Ro60, Rtn2,
Ryr2, Ryr3, S100a6, Scn3b, Sdc4, Sema6a, Septin4, Sh3gl2, Smc1a, Snap25, Snn, Sorbs2, Specc1l, Srpx, Ssx2ip, St18, St8sia3, Stag2, Syn2, Syt5, Tac1, Tax1bp3, Tcaf1, Tcf4, Tcf7l2,
Tesc, Thy1, Tjp2, Tmeff1, Tmem158, Tmem255a, Tmem45a, Tns1, Tob2, Tpbg, Tspan13, Tusc3, Txnip, Vcan, Vdac1, Wasf1, Ypel1, Ywhaz, Zcchc24, Zeb2

Study: GSE3790
